Set: MCF7 EPOTHILONE A 10NM 24H
Species: Homo sapiens
Database: Enrichr library Sciplex Drug Perturbation Signatures 2025
Set type: genes differentially expressed after treatment with a drug or compound
Resource: https://jaspar.elixir.no/

Up-regulated or higher (499):
WAC, CLNS1A, GUK1, PSME4, TAPBP, YY1, TPX2, JUP, HECTD4, EEF2, MED13L, SLC39A11, UBC, MRPS15, NHP2, RPS11, UVRAG, MSI2, RAB10, PKN2, PHF20L1, NR3C1, ZCCHC14, CRCP, PSMA3,
CKS2, DDX27, SLC1A5, MARK2, UGGT1, PLEKHA7, MIB1, AP2S1, SNX27, PSD3, AIMP2, WASF2, KRT18, TMEM209, SMG6, RPL8, PPP6R3, SAMD12, VPS53, NHERF1, IQGAP1, FXYD3, RPS6KB1, PLCB1, HMMR,
DOP1B, MBNL1, TAF13, SEC61A1, HLA-E, MYO1E, ADAMTSL3, SERPINA3, MYEF2, BAZ1A, ZMIZ1, RPS8, FTH1, ASCC3, LGALS3, CHCHD2, SETD7, LSM4, MTCL2, UBA52, H2AX, DLGAP5, UBL4A, SYTL2, ATP5F1E,
HIF1A, RPL27, TDRD3, ERBB4, ACER3, TANC2, LGR4, PABPC1, LONRF2, USP32, SVIL, KIAA0232, HSPD1, DNM2, PLIN3, FAU, AP3B1, GOLGA2, LLGL2, NR2F2, FAM110A, INPP4B, DYNC1H1, SLC9A8, DARS1,
KYNU, DCLK1, RNFT1, PHKB, APRT, CKAP2, KIF14, TMEM117, MRTFA, CLDN7, RSL24D1, HNRNPK, SGCG, GPRC5A, PRR11, CLDN4, RBM3, HEATR6, VEZF1, RAB11FIP1, CCT5, DIAPH1, FAM168A, SIK3, HSF1,
RTF2, STRN3, MYO1B, H3-3B, EIF5AL1, RPS5, FBXO11, TRAPPC9, EIF5, PRPF38B, TNFRSF12A, CUEDC1, CENPB, PSMD6, RAB14, RPN2, RPS14, PFDN4, MACROD1, EEF1D, MRPS18B, SLC25A39, NAV1, CLU, ANKRD11,
PRMT1, DHX36, RSL1D1, RPL18A, DEPDC1B, EIF5B, ZFP64, CKAP4, PFKL, TSC22D2, DNAH14, DIP2B, RPL32, RPS24, ASH1L, AGO2, LAMP2, CBFA2T3, NCKAP5, KDM4B, FTSJ3, SNX3, RC3H1, SERF2, RAPGEF1,
MRTO4, PCDHB16, RPL35, RACK1, ATP2B4, BUD31, CAMSAP1, SESN2, KPNA2, DIDO1, FKBP15, BCAS4, CAP1, GOLGB1, ZMAT3, RAB40C, PDIA4, ACTN4, PTPRK, FNDC3B, PIEZO1, ILRUN, MYL6, NPAS3, ASPM,
STC1, CMIP, VPS72, AHCYL1, ATP6V1D, CHD9, CEP350, RPL12, CCDC47, ADAMTS17, NRP1, P4HB, NDUFA13, PSMD12, FASN, GRINA, EEIG1, SLAIN2, NFE2L2, ST3GAL1, SLF2, DNAJB6, LPCAT1, SMIM44, ETF1,
RPS4X, TAF4, GTF2IRD1, TRRAP, EPHA4, ARPP19, RAB31, NDUFAF2, ATP6AP1, KRT8, VPS13D, MZT2A, RPL4, LRRFIP1, PTEN, CDC25B, FUT8, MDM2, RDX, ATP5F1B, MKI67, ZKSCAN1, MAPK6, CLDN3, PBX3,
FNBP4, MYL12B, VCP, UBQLN1, JMJD1C, RPS27, PPM1H, DTD1, ORAI2, RRM2B, TPM4, PERP, RBM8A, TUBA1A, GDF15, LRP10, PCNT, ARPC2, NEDD4L, TBC1D8, RPL38, CSDE1, AGR2, APOLD1, CACNG4,
CANT1, NUFIP2, HSPA5, CLTB, PIP4K2A, KIF5B, TUBB, HMGN1, SF1, RBMX, TOP1, CSNK1D, ZNF148, KMT2E, RPLP1, RPL23A, ASAP2, ELOF1, POTEF, UBTF, SMARCA4, STK40, RGS3, RPL30, PAPSS2,
GSE1, RPL19, TACC3, CTNNA1, MYL12A, ISG15, CD151, GNAS, COX8A, SCLT1, DCAF5, LRRC58, ATP6V0D1, GOLGA4, CDCA8, SGO2, CCDC57, KARS1, PNPT1, BTAF1, RPL14, PSMA7, SIPA1L2, UBB, NCOA3,
TAOK3, RHOBTB3, ZFAND6, DSTYK, MPRIP, NIBAN2, OSBPL2, POLH, BAZ1B, FOXA1, RPS17, VPS45, EDC3, FTL, HYCC2, SLC38A1, PCSK6, FBXO21, KRT80, FGF13, PKM, MTREX, POLR2A, NQO1, TLK1,
PIGL, SESN1, ECT2, PIF1, QRICH1, PPP1CA, PPP1R12A, SCD5, LNX2, PSMC5, ZFHX3, LMX1B, CTBP2, SBNO1, ACTG1, G3BP1, ROCK1, CLTC, PTPRS, STIP1, MED13, TACSTD2, ZCCHC7, SMARCD2, HLTF,
ARHGEF3, PLXNA4, RPS6, SPTBN1, ZFP36L2, TMTC2, TASOR2, TAOK1, BRD4, PA2G4, STARD10, RPL13A, GRB2, FCHO2, HS6ST3, SGSM2, MGLL, TBX2, CLEC16A, DTNA, ACTN1, PRELID1, LOC112694756, CTSD, COX5B,
ANXA2, RPS19, ADNP, IER3, CDPF1, YWHAZ, RRBP1, RNGTT, MRPL13, PACS1, RPL28, EEF1A2, SMAD3, HSP90AB1, TMSB10, LAPTM4B, CDC20, IARS1, TANC1, PDE3B, S100A11, TAF3, URB1, GLCCI1, FLNA,
RAP1B, SAPCD2, LASP1, CAPN8, GAPDH, SORT1, GNB1, H2AJ, MDK, MACC1, COL4A5, RSRC1, HSP90AA1, GPHN, EPB41L1, CD81, PTMA, COL18A1, GTF2F2, MAN1A1, RAD23B, SYNJ2BP, RPP38, ATP5IF1, MRPL41,
HECW2, AGFG1, SETX, BRD3, CNOT4, CALM1, CUX1, KTN1, TUBB4B, AURKA, SOX4, RAB3GAP1, TUBA1C, CENPE, PLK1, SYNPO2, TMSB4X, SPAG9, PALLD, TUBA1B, USP15, DENND4A, CDC50A, SEPHS2, PFN1,
CCND1, SPPL3, HSPB1, SPECC1, ZSWIM6, SMC4, ARHGDIA, UBE2S, HSPA8, MAST4, RPL31, CSNK1A1, RHBDD3, NUCKS1, RPS29, HELZ, BICDL1, PFKP, VAPA, EIF3H, RPL37A, WIPI1, KDM2A, TFRC

Down-regulated or lower (500):
AATF, HNRNPR, PCGF6, SLC38A2, PLXDC2, NOL10, ADIPOR2, SMARCC1, STK24, FOXO3, JAK2, CNOT10, ALDH7A1, ARID5B, FBXL20, LTBP1, TMEM245, HSCB, SMAD2, GAREM1, FANCI, XPO1, ERO1A, WWP1, ZNF431,
KCNK1, FDPS, MUSK, PTK2, PPP2R3A, NBEAL1, TENT2, TBC1D9, RABGAP1L, CHD1L, DNAJC22, UBE4A, UBE2E2, PIK3CB, HS3ST3A1, TMCC1, PPP2R5E, UBE4B, ATP1A4, PDZRN3, DNAJC1, CLIC4, CNKSR3, SLC25A2, DHTKD1,
PKIB, KCTD3, TMED8, WDR45, CSTPP1, ULK1, RAD18, SFXN2, EXOC6B, PRP4K, LRIF1, PIK3CA, RMND5B, QKI, RBBP5, ERCC1, HSP90B1, ATIC, NSD2, TFAP2C, PTGES2, SYNGR2, FKBP5, NDUFAF6, RAD51B,
TRIM44, MTCH2, TMPRSS4, MTA3, RPL18, PTPRG, USP11, AOPEP, SHISA9, SLC30A6, NIPAL2, RFX3, PSMD2, ENTREP1, ZMYM2, FRMD5, UBE2D3, SPOP, DNMBP, TAF7, MAML3, KIAA0319L, TMPO, OSBPL10, CPLANE1,
LNPEP, FAF2, UTRN, BRIP1, MAP3K1, CUL3, XBP1, PCED1B, MYO5C, SLC22A23, GDI2, ZMYND8, DLC1, DAAM1, FAM217B, NDUFS1, LRBA, HIVEP3, MYO1D, ELP2, THOC1, ABI2, ECPAS, TRMT2B, PIK3R4,
ZNF236, MAGED2, ELF2, ARID1B, PHIP, ATG7, PDSS2, GGPS1, NECAB1, PTPRF, ZNF638, SDK1, SRSF4, AHNAK, AP2M1, MAN1A2, RAD21, NBPF11, TOM1L2, SUMO1, ZNF37A, TNRC6B, COL5A1, PPM1E, BPTF,
TFDP2, MRTFB, JMY, MEIS2, CANX, WNK1, CEP290, MYBL1, DNM1, TBK1, SREBF2, SNX5, GPR39, HOOK2, FREM2, PDCD4, ARSG, NEBL, SCAF11, EFR3A, GPC6, GFRA1, RNF213, MICU1, HSPA1A,
SOS1, FMN1, CTNND2, ENOSF1, LRP1B, TMEM87A, MAML2, NFAT5, AKAP11, FANCC, TRAPPC8, SPTSSB, GLG1, IFNAR1, HACL2, MASTL, GSK3B, CALCR, GLYR1, WIPI2, MACROD2, WWOX, TRIM37, FAXDC2, ANK3,
NRIP1, GREB1, LDLR, NPNT, TCF12, LMBR1, GNGT1, PATJ, AREG, PNKP, AFF1, FOCAD, PHTF1, DOCK1, MYO16, ANKS1B, CYRIB, RSU1, EMCN, GTF2I, WWC1, NCAPG2, GEMIN5, CCDC170, ADAR,
GRHL2, GNAQ, KLHL5, NINL, SPNS1, ZER1, KSR2, RPS9, RGS6, AMZ1, DIAPH2, VSIG10, NRCAM, IGF1R, SLC7A2, PUM1, FAM174B, SIL1, TBL1XR1, TCF7L2, LSM14A, AHCYL2, SRPK1, SF3B3, RPS16,
MLLT3, RSRP1, LRSAM1, FRYL, WAPL, YWHAE, TTLL10, TUBD1, EZH2, ARID2, ANKLE2, HNRNPF, AGO3, RBFOX2, TULP4, SDCCAG8, NUMA1, FBXL5, TXNIP, SRRM2, GATAD1, CERCAM, DAD1, BRCA1, ZMYM5,
ST8SIA6, SCD, RPS18, MMS22L, SETD5, FKBP4, PPM1K, UBN1, ACLY, TRAPPC10, ANAPC16, CCDC88C, ADPGK, BMPR1A, FGF12, GRAMD1A, MAP3K3, TMED10, CTDSPL2, BLTP1, PDIA6, R3HDM2, SLC25A43, TOM1L1, FAM120A,
E2F3, ADAMTS19, STAT3, ADGRG6, LRMDA, SCAMP2, MBD5, DAND5, MALRD1, KIF13A, LARGE1, SYNE2, NFX1, FBXO33, EPHA6, CSE1L, NAALADL2, TXN2, PMEPA1, BICRAL, DSCAM, PPP1R12B, BICD1, SUPT3H, ACAP2,
DUT, CNOT6L, TMOD3, DYNC2I2, COL12A1, NSMCE2, LETMD1, EIF4G3, PARP4, KRCC1, HEATR5B, EVL, TAMM41, TFF1, FCHSD2, LYPD6B, SASH1, SMC1A, PPP1R13B, SEC31A, ATXN1, ZC3H13, ZBTB4, ABL1, XRCC6,
WDR36, CMTM8, VAPB, PREX1, ATAD2, XRCC2, SRGAP1, ARID4B, BCL7C, INSR, ESR1, RPRD2, RFWD3, APPBP2, BIRC6, ERMP1, ARFIP1, CELSR1, PEBP1, CMSS1, NT5C2, TMBIM6, NEK1, PGR, SCARB2,
ZFC3H1, NUP160, FBXL17, INTS2, THSD4, KNTC1, HSPA4, RANBP17, HIP1, ZSWIM5, ZC3H14, UGDH, TEX14, MCM9, UBR5, GRTP1, SPATA7, DHX40, ERICH1, METTL23, BTRC, DCDC2, KDM5B, SEMA3C, SLC4A10,
RPL39, RPS7, TMEM164, TOP2B, TBL1X, KLHDC2, RBM14-RBM4, ERBB3, TPR, PDXK, ZNF627, VPS8, HOMER2, NFATC2, TMEM65, SYTL4, RFX7, TIAM1, PCBP2, MROH1, MACF1, UBA2, JARID2, PAWR, CABLES1,
TACC1, PCBD2, ANKRD17, DLG1, ADCY1, IDH2, SETDB1, PNKD, ATXN2, PHTF2, PRKDC, PSMD4, ALCAM, CD59, COX6C, BCAS3, ITPRID2, UBAP2L, ZNF609, ARSD, NR2C2, MAPT, CLIP1, APBB2, EMP2,
SMYD3, MCM4, RPS15A, SP3, RNF115, TJP1, ABAT, POLK, RUNX1, SCUBE2, SULF2, CDKAL1, NCAM2, PAN3, PARK7, IGFBP5, RPH3AL, IMMP2L, KAZN, NPEPPS, SACK1B, HDHD5, GAPVD1, PRKAR2A, SLC24A3,
CDK19, PRKD2, TET2, HECTD1, RPL3, UNK, ATP8B2, BCL2L1, PARD6B, ANO10, MECOM, NEDD4, MB21D2, AK1, SUMF1, FOXP1, PPDPF, BMP7, PLEKHA6, RALY, ADCY9, EXOC6, CREBBP, NUP210, SKA2
